Organism: Homo sapiens
Source: Harmonizome dataset LINCS L1000 CMAP Signatures of Differentially Expressed Genes for Small Molecules
Set type: small molecule perturbation
Association: gene-small molecule associations by differential expression of gene following small molecule perturbation
Measurement: gene expression by L1000 assay

Increased expression (36):
- 1060P11.3
- CAST (calpastatin)
- CCL18 (C-C motif chemokine ligand 18)
- CD36 (CD36 molecule (CD36 blood group))
- CDK14 (cyclin dependent kinase 14)
- CHN1 (chimerin 1)
- CXCL14 (C-X-C motif chemokine ligand 14)
- CYP51A1 (cytochrome P450 family 51 subfamily A member 1)
- DDIT4 (DNA damage inducible transcript 4)
- ERBB3 (erb-b2 receptor tyrosine kinase 3)
- FADS1 (fatty acid desaturase 1)
- FDFT1 (farnesyl-diphosphate farnesyltransferase 1)
- FDPS (farnesyl diphosphate synthase)
- FOXO4 (forkhead box O4)
- FTH1 (ferritin heavy chain 1)
- GPNMB (glycoprotein nmb)
- GREM1 (gremlin 1, DAN family BMP antagonist)
- HMGCR (3-hydroxy-3-methylglutaryl-CoA reductase)
- HMGCS1 (3-hydroxy-3-methylglutaryl-CoA synthase 1)
- MFAP5 (microfibril associated protein 5)
- MSMO1 (methylsterol monooxygenase 1)
- MYO10 (myosin X)
- NUPR1 (nuclear protein 1, transcriptional regulator)
- OPN3 (opsin 3)
- PNMA2 (PNMA family member 2)
- RARRES2 (retinoic acid receptor responder 2)
- RNF187 (ring finger protein 187)
- RRAGD (Ras related GTP binding D)
- SCD (stearoyl-CoA desaturase)
- SMPDL3A (sphingomyelin phosphodiesterase acid like 3A)
- SUV39H1 (SUV39H1 histone lysine methyltransferase)
- TF (transferrin)
- TMT1A (thiol methyltransferase 1A)
- TPP1 (tripeptidyl peptidase 1)
- VAT1 (vesicle amine transport 1)
- WIPI1 (WD repeat domain, phosphoinositide interacting 1)

Decreased expression (49):
- AREG (amphiregulin)
- CCN2 (cellular communication network factor 2)
- CD34 (CD34 molecule)
- CD9 (CD9 molecule)
- CHI3L1 (chitinase 3 like 1)
- COL4A6 (collagen type IV alpha 6 chain)
- CXCL10 (C-X-C motif chemokine ligand 10)
- CXCL8 (C-X-C motif chemokine ligand 8)
- DDX21 (DExD-box helicase 21)
- DKK1 (dickkopf Wnt signaling pathway inhibitor 1)
- EGR1 (early growth response 1)
- ENC1 (ectodermal-neural cortex 1)
- F2RL1 (F2R like trypsin receptor 1)
- FHL2 (four and a half LIM domains 2)
- FOSL1 (FOS like 1, AP-1 transcription factor subunit)
- GATA3 (GATA binding protein 3)
- GATA6 (GATA binding protein 6)
- HBEGF (heparin binding EGF like growth factor)
- HEATR1 (HEAT repeat containing 1)
- HSPA8 (heat shock protein family A (Hsp70) member 8)
- ID1 (inhibitor of DNA binding 1)
- IER3 (immediate early response 3)
- IGFBP7 (insulin like growth factor binding protein 7)
- IRF1 (interferon regulatory factor 1)
- KRT19 (keratin 19)
- MAT2A (methionine adenosyltransferase 2A)
- MCL1 (MCL1 apoptosis regulator, BCL2 family member)
- MECOM (MDS1 and EVI1 complex locus)
- MED17 (mediator complex subunit 17)
- NXN (nucleoredoxin)
- ODC1 (ornithine decarboxylase 1)
- OPHN1 (oligophrenin 1)
- PHLDA2 (pleckstrin homology like domain family A member 2)
- PODXL (podocalyxin like)
- RPL27A (ribosomal protein L27a)
- RPL37A (ribosomal protein L37a)
- RPL38 (ribosomal protein L38)
- S100A2 (S100 calcium binding protein A2)
- SERPINA1 (serpin family A member 1)
- SMURF2 (SMAD specific E3 ubiquitin protein ligase 2)
- SOX4 (SRY-box transcription factor 4)
- SPINK1 (serine peptidase inhibitor Kazal type 1)
- SRPX (sushi repeat containing protein X-linked)
- STEAP1 (STEAP family member 1)
- TACSTD2 (tumor associated calcium signal transducer 2)
- TGFBR2 (transforming growth factor beta receptor 2)
- TJP2 (tight junction protein 2)
- TNFAIP3 (TNF alpha induced protein 3)
- VCL (vinculin)

Gene list: BRD-K89997465_-666_HEPG2_6.0_h_10.0_um
